Fendiline
Homo sapiens, Enrichr library LINCS L1000 Chem Pert Consensus Sigs

Set type: genes differentially expressed after treatment with a drug or compound
Resource: https://maayanlab.cloud/sigcom-lincs/#/Download

Up-regulated or higher (246):
ARHGEF40, CYP1B1, ABHD4, RARRES1, WASHC4, ADGRG2, PRKCSH, SPINT1, PRKCZ, CLCN7, MX2, PCSK5, S100P, CASP10, ATP1B1, BAD, ANK3, MAGED1, MINK1, PBXIP1, CDCA4, SC5D, MMP15, PIM2, ACACA,
DUSP5, TTC9, ZEB2, PDZK1IP1, HMGCS1, COQ8A, WFS1, SAR1A, RHCG, MX1, ELF1, EML3, ELK3, PDIA4, IPO13, OLFM4, EPHB3, SASH3, IGF1, SMAD7, ISLR, PLA2G2A, SCAND1, BHLHE41, UPP1,
TXNIP, POU2AF1, LPIN1, HOXC6, SULT1C2, AMIGO2, PMM2, RNF167, RDH11, KDM6A, ARHGDIB, ZNF432, FADS1, HAUS2, SLC75A1, RAB20, VPS4B, SERINC5, MUC5B, MGP, ALOX5, FABP4, ID2, ITIH5, TCTA,
DHCR7, EIF5A, SEL1L, ATP6V0E2, TNS3, TIMM9, ARHGEF18, OAS3, ASAH1, RAP1GAP, SLC30A1, ANKRD10, TRIM2, CD320, IGF1R, ABCC5, TIMM17B, SLC46A3, TMEM123, RRAGD, TCN1, SUPV3L1, TMEM259, MTUS1, LAMC2,
SQLE, CYBA, ABCA8, SCNN1A, CNPY3, KLK11, TNFRSF10B, RRBP1, ALDH3A1, DHCR24, PMEPA1, UCP2, MT1X, IFI6, HELLS, VAMP8, FASN, TNFRSF1A, CLIC5, INSIG1, CRYBG1, ADGRG6, CEP170, REG1A, LGALS3BP,
FBLN2, CD37, SRSF5, THBS4, PPARG, NAT1, CAPN6, FDFT1, AP5M1, BIRC2, TMEM97, TMX4, AMOTL2, COL9A2, SQSTM1, HOPX, GANAB, SSBP2, CSK, LAMA3, COL14A1, CXCL5, AGR2, MMD, CALCA,
NOTCH2NLA, VAMP1, MMP7, AKR1B10, TST, SERPINA5, ST3GAL5, SLC24A3, HSPB8, RABEP2, TMEM63A, DCPH1, LPCAT1, C2CD5, LTBP3, TSPAN5, AGRN, TMEM100, TECR, CRYBG3, BST2, PROM1, SRPX2, AKR1C1, PIK3CD,
ZFP36L1, EMP3, CILP, CYP1A1, GALC, RAMP1, SLC20A1, NLGN4X, BTK, UGCG, RAB8A, SDC1, LAMA5, SP110, COL6A2, SCD, PIEZO1, SLC5A6, ICAM2, TCIM, SECISBP2L, RAP2B, LSR, LIPG, DBI,
REG1B, PCNA, CUTA, GPX2, GOLGA8H, IKBKE, PLAAT3, HIP1R, MICU2, CUEDC1, TPSB2, TSPAN15, FZD2, TNFAIP2, SFRP1, GSTT1, NRIP1, FN1, DPM3, IRS1, RCBTB1, ACLY, SPINK1, SPP1, REG3A,
HSPA2, NMB, RPS6KA1, LCN2, COL9A3, SLC12A2, TMEM135, CDK5RAP3, RAB29, SEC24C, TGFBI, LAMP5, TPSAB1, PIM1, TMEM255A, OAS1, COL7A1, GPRC5A, SCPEP1, VPS37B, FA2H

Down-regulated or lower (248):
ABCB1, ABCC4, ABI2, ACTA2, ACTN1, ADAMDEC1, ADAMTS1, ADGRE1, ADI1, ADM, AGT, AHSG, AK5, ALG8, ANXA1, APOA2, APOBEC3B, ARG1, ARMCX2, ARNT2, ARPP19, ATP2C1, AUTS2, AZGP1, B3GNT2,
B4GALT1, BASP1, BCL11A, BCL11B, BCL2A1, BEX3, BPI, BTG3, BZW1, CA11, CA2, CADM1, CAMK2N1, CAPRIN1, CASC3, CCL4, CCNA1, CCNA2, CCNB1IP1, CCNB2, CCR7, CCT2, CCT4, CCT8, CD2,
CD59, CD83, CD8A, CEACAM8, CEBPD, CEBPG, CHN1, CKB, CLNS1A, COCH, COG7, CORO1C, CPE, CST7, CSTA, CXCL10, CXCL9, CYBRD1, CYTIP, DAXX, DAZAP2, DCTN4, DCUN1D4, DDX3Y, DEPDC1,
DEPP1, DNAJA1, DNAJA3, DONSON, DUSP2, EGR3, EIF1AY, EIF3I, ELL2, EMX2, ENPP2, EPCAM, EPHA4, EREG, ESRP1, EXOC5, FAM107A, FAM149A, FAM171A1, FBL, FLOT1, FOLR1, FOSB, FOSL1, FOXF2,
FOXG1, FST, GNA13, GNAS, GOT2, GRAMD2B, GRB7, GRIA2, GYPC, GZMB, GZMK, HEY1, HINT1, HLA-DQA1, HMGN1, HNMT, HOXB13, HSP90AB1, HSPA4, HSPB1, HTATIP2, ID4, IDO1, IVNS1ABP, KCTD20,
KDM5D, KRT5, KYNU, LAMP3, LGALS2, LTBP1, LTF, LY6H, MAD2L1, MAFF, MAGEA6, MAP7, MAPK1, MAPK1IP1L, MARCKS, MCTP1, ME2, MECOM, MEIS2, MET, MEX3D, MICAL2, MMP12, MSRB2, MTX2,
MYCL, MYO1B, MYOF, NDFIP1, NIP7, NPTX1, NR2F1, NR4A1, NR4A2, NR4A3, NRGN, NUDT21, ODC1, PAICS, PAK1, PDE2A, PDE4B, PDP1, PDZK1, PEA15, PERP, PFKP, PIGP, PITPNC1, PNO1,
POLB, POLR1C, POSTN, PPBP, PPID, PPP1R16B, PRAME, PRSS21, PSMA1, PSMD10, PSRC1, PSTPIP2, PTP4A1, PTPRK, RAPGEFL1, RBP1, RCN1, REEP5, RFC2, RGCC, RNASE6, RNF14, RPRD1A, RPS4Y1, RPS5,
RRS1, RSL1D1, RTN2, S100A8, SCGB2A1, SCRN1, SELENOP, SELL, SERBP1, SET, SGK1, SH3BGR, SIRT3, SLC1A2, SLC22A4, SLC7A11, SNAP25, SNCA, SOSTDC1, SPATS2L, SPRY1, SVIL, TARBP1, TARP, TCEAL9,
TFEC, TGFBR2, THBS1, TIMP3, TM4SF1, TMSB15A, TOX, TPGS2, TPM4, TPX2, TRAP1, TSC22D1, TYRP1, UBE2G2, UBE2S, USP13, VANGL1, WSB2, XCL1, YIPF5, YME1L1, YWHAH, ZBTB10
